Set: Baf Yields Intra-Complex Lethalities GSE108388 2
Species: Homo sapiens
Database: Enrichr library RNAseq Automatic GEO Signatures Human
Study: GSE108388
Set type: genes differentially expressed between conditions of a GEO RNA-seq study

Up-regulated or higher (250):
AC007325.2 ACSL1 ADCY1 ADK ADRA2B AK4 ALX4 ANKRD50 ANXA1 ARHGEF28 ARL2 ASAH1 ASNS ASS1 ATP1A3 ATP6AP1 B2M BCAP31 BCHE BHLHE22 BHLHE40 BRCC3 BTN3A3 C14orf132 CACNA2D2
CACNG7 CADM1 CCDC181 CCDC3 CCND2 CCNQ CD99L2 CDCA7L CERS1 CETN2 CHPT1 CHRM3 CLCN5 CMC4 CNIH4 CNTFR CNTN1 COLEC11 CORO1C CPE CPED1 CPVL CRLF1 CROT CSMD1
CTD-2311M21.2 CTSC CYP51A1 DHCR7 DMD DNASE1L1 DNASE2 DOC2B DOCK11 DUSP9 DYNC1I2 DZANK1 EIF4EBP1 ELMOD1 ELOVL2 EMD ENG EOLA2 ETS1 F8A1 FA2H FAM107B FAM3A FAM43B FAM50A
FGF13 FGF9 FLI1 FLT4 FNIP2 FRY FUNDC2 G6PD GABRQ GALNT14 GARS1 GCNT2 GDI1 GHR GLB1L3 GLRB GLUL GNAL GNAO1 GNG11 GNPDA1 GNPTAB GPM6A GPT2 HAUS7
HEXB HHIP HLA-B HLA-C HMGB3 HMX1 HS1BP3 HSD17B14 HSD17B7 IDH1 IDH3G IKBKG IRAK1 ITGA6 KCTD12 KIAA1549L KIF1A KREMEN1 LAGE3 LAMP2 LDB2 LONP1 LPL LRRC1 LRRC58
LSS LZTS1 MAMLD1 MAPK8IP2 MECP2 MFF MGMT MPP1 MTCP1 MTM1 MTMR1 NAA10 NCR3LG1 NEK3 NEU1 NEUROG2 NFASC NIBAN1 NLRC5 NNT NPC2 NSDHL NSG1 OSBP2 PCDHB2
PCK2 PCYT2 PDZD4 PGR PHLDB2 PIMREG PLAAT5 PLCE1 PLEKHA7 PLPPR4 PNMA6A POU4F1 PPP2R2C PRKCA PRKCQ PTPRU QPRT RAB15 RAB29 RAB3IL1 RAP1GAP2 RASGEF1A RBP1 RCL1 REEP1
RENBP RGS7 RNF187 RPL10 RPS6KA2 RRAGD RSAD1 SAMD12 SARS1 SCARB2 SCD SEPTIN3 SERTAD4 SH3GL3 SH3KBP1 SH3RF3 SHMT2 SHTN1 SIRT2 SLC10A3 SLC16A3 SLC16A7 SLC19A3 SLC1A4 SLC20A1
SLC31A1 SLC43A1 SLC6A8 SLIT3 SMIM10L2A SMIM29 SNN SNX2 SPCS3 SREBF1 SRGAP3 SSR4 ST18 ST8SIA4 STAT6 SYN3 SYP TACC1 TAFA4 TAFAZZIN TENT5A TFAP2D TIAM1 TMCC3 TMLHE
TPPP TRHDE TRIB3 TSPAN5 TTC28 TUBA4A UAP1L1 UBE2E3 UBL4A UGT3A2 UNC45A VAMP7 VAT1 VBP1 VDR VEGFB VMA21 WASF1 WDR17 WIPF3 YARS1 YIF1B ZNF275 ZNF704 ZYG11A

Down-regulated or lower (250):
SH2D4A, LHX9, PRRX1, SCN9A, DPYSL3, ANGPTL2, GREB1, SNCAIP, TCF7L1, MAML2, SEMA6D, COL4A5, ELAVL2, NELL1, CACNB2, ARL4C, KLHDC8A, THRB, TRPC4, MYOM1, SHROOM3, MYCBP, NELL2, CASD1, SMAD3,
ADGRL3, PXDN, OLFM3, TMSB4X, SEMA6A, PDE11A, FZD10, LGALS8, KIRREL1, ZNF436, LIMCH1, LAMA2, KIT, ZNF440, VTI1A, NUAK2, GLI3, ZSCAN18, COL4A6, LHFPL6, SYT6, HRH2, PTGER3, ATP8A2, STRA6,
WWC3, TMEM256-PLSCR3, ZNF518B, PPFIBP2, SDC2, ZNF608, PRICKLE1, RELN, RFX3, ARHGAP36, ANO4, LRATD2, HMGA2, SYDE2, TNS3, ZXDB, SLC12A3, APOBEC3C, RND3, THSD7A, GABRA5, CCDC50, ZNF385B, NUSAP1, RIMS4,
PREX2, CCN1, MFAP2, MEX3A, CYYR1, PRTG, FER, AMOTL2, IFT70A, IGFBP5, FXYD6, ADAMTS7, SLC16A14, SOX6, STAC, PCDH18, SSBP3, EFS, EPHA3, SVIL, ALPL, DCAF12L2, NMNAT2, DDAH1, MEF2C,
SLCO5A1, NR2F2, FUZ, ARHGAP4, BCL9L, TSPAN18, MIDN, ARX, KIFAP3, CUX2, CDK14, NQO1, TMEM47, OTX2, TUNAR, PRSS12, DMKN, CA8, FOXC1, ANXA2, MT1E, APELA, COL5A2, AMOT, HMGB2,
PCDH7, GULP1, SOCS2, BEX3, JAM2, PIF1, EPPK1, COL11A1, DSEL, VGLL3, PTPRK, SERPINH1, CHMP4C, ZNF804A, AJUBA, TSPAN12, SLC17A9, CYP26A1, LAMB1, POPDC1, SULF2, TRO, ARHGEF17, DUSP16, ACTG2,
LHX1, TRIM24, TRPM3, IRF8, PIM1, ATP9A, PDE10A, TPM1, RCOR2, ADD3, NHSL1, LRRC31, EFNB2, BRD8, TOX, DDAH2, NRG1, GRAMD1B, NKX3-2, GPC4, SPARC, CACNA1H, KRT8, F3, PARM1,
PEG10, VIT, CDH3, LGALSL, CDH6, VIM, ARID1B, CCN2, KCND3, NPNT, GRIK2, ITSN1, SALL1, CRABP2, CNN3, ARHGAP6, LIN28A, KLHL5, FBXO17, COL19A1, SLC16A9, BMP7, TMT1A, BCL2L1, CDH2,
TCEAL8, IGF2BP1, VEGFC, LAMA5, ID3, NRXN2, PDCD4, MYL6, CNRIP1, LRRN3, FOLR1, COL26A1, CALD1, SATB1, IFITM2, EXPH5, MT2A, ARHGAP18, PDGFRA, EPHA7, GADL1, NPR2, SCUBE3, LASP1, CSPG4,
FOXG1, FUT8, NAV3, POSTN, FGFR2, SALL3, KIF20A, GLIS3, MME, KIF23, DIPK2A, ZNF256, TCF7L2, RORA, THBS1, RPS6KA6, ARHGEF34P, ZFAND5, WNT5A, GPC3, TAL1, FLRT2, IAH1, TCEAL9, CEP78
